Gene set: FASN
Organism: Homo sapiens
Source: Harmonizome dataset CM4AI KOLF21J CRISPRi Gene Perturbation Atlas
Set type: gene perturbation
Association: gene-gene perturbation associations by differential expression of gene A following perturbation of gene B
Measurement: gene expression by RNA-seq
fatty acid synthase. The enzyme encoded by this gene is a multifunctional protein. Its main function is to catalyze the synthesis of palmitate from acetyl-CoA and malonyl-CoA, in the presence of NADPH, into long-chain saturated fatty acids. In some cancer cell lines, this protein has been found to be fused with estrogen receptor-alpha (ER-alpha), in which the N-terminus of FAS is fused in-frame with the C-terminus of ER-alpha. [provided by RefSeq, Jul 2008] (NCBI Entrez Gene Database, 2194)

Increased expression (286):
PDE1B TRPC5OS LECT2 UTS2 C2orf78 ACY3 OIT3 GPAT2 GAD1 SHC4 ERAP2 PRRT4 ARHGEF33 ZAN ADAT3 FOXJ1 PNOC NPIPA7 SPINK13 HEPHL1 TREML2 PTK6 MMP28 FGF7 PCDHGA11
MST1R ANXA1 PPP1R3A SLX1A TGM1 EIF3CL PXDC1 PIK3R6 CYP2W1 ROPN1 IL32 DNAH8 TPRX1 RHOB RHOJ RBP2 GPR87 CD22 PSD2 NPC1L1 MAGEC3 IL17B COL22A1 SLC5A9 CD5
CD160 ABCC9 GFRA3 HGD HBA2 ZNF436 DPEP2 UNC13C CABS1 AKR1C2 HCRTR1 GPR162 NOTO SACK1A CTRL SLC46A3 NAPSA SPINK1 PPBP NANOS3 ZACN KLHL31 FFAR4 VSX2 NPNT
TACSTD2 GNAT2 C1orf141 TLR2 SLC28A3 SMIM9 ZNF324B FABP12 ABCG4 ARSI PRB3 TLE4 CCDC13 CATSPERH OLIG2 FNDC7 ADH1B NUGGC CC2D2B SHCBP1L REC114 CBFA2T3 TMEM139 ARL13A CRYBA1
TF H2AC6 B4GALNT1 CBLIF KLHDC8A PLPP4 SDS PENK GATA2 PTH2R SHISA8 P2RY13 PCDHGA9 GPAT3 KISS1 CFAP65 P2RX3 PDZRN4 SMIM36 FBXL22 ATP10B IBSP C1orf202 MEIS2 MAP1A
CNGB1 DRC1 DUSP13B STRC ADAMTSL4-AS2 CCDC177 MZB1 EXD1 H4C15 SLC38A8 BCL2L15 FAT2 FLACC1 PPDPFL EFCC1 TMEM225B ABLIM3 GPR150 RASA4 RAD9B ACTR3C ARMCX5-GPRASP2 PAG1 ESAM ECE2
VAX2 BAIAP3 OR1C1 MATN3 LRRC43 GFI1B HSF4 CELA2B DAND5 EPX POU3F3 MOV10L1 SLC24A4 ZNF350 PRDM7 KMO PARVG RUFY4 IQCF1 RHPN1 MYH3 GOLGA6B CALHM2 SLC52A1 SLC47A1
ALX4 ST6GALNAC2 MAB21L2 MAGEE1 PCDHGA1 CDHR2 ADAMDEC1 BNC1 ABCC11 NIM1K GRIN1 GIPR POF1B SMLR1 HSD17B13 PHYHIP TSLP LIMCH1 MLLT1 RPGR IP6K2 FOXL2 NPIPB6 HCN4 EEFSEC
MXRA8 SMTNL1 NRXN1 BBS9 XNDC1N KLC4 STK24 ZNF92 H3C2 CDK15 SHROOM3 LACC1 FAM43A TMEM150C TMEM107 CARD14 TNK1 COTL1 ZFP36L2 TNKS BMP7 SRRM1 SOCS4 NOCT DHCR24
SGTB ZFP92 INA ATP6V0E2 PIEZO2 RP1L1 SEC61A1 ZSCAN2 PCBP4 ZNF555 PER1 PKIB SETX DSTN BACC1 UTP14A MOB4 PLEKHH2 FASTKD3 MATR3 ZC3HC1 DTD2 H1-10 NOS3 ZNF630
SLC17A9 TCF24 YJU2B NAP1L1 NBEA CRMP1 KALRN SSBP4 CACNA1I PCYOX1L ADI1 TMEM231 ECH1 EXOSC6 ZNF322 NECTIN1 UHRF2 CERS5 NDUFS8 HS6ST3 ATF1 RPLP1 SPATA1 CDC45 CCSER2
ORC6 HDDC2 RAPGEF3 FAM124A BRSK2 SLC27A5 PTK2B THAP7 NFE2L2 TAF1B TMEM25

Decreased expression (164):
ZNF554 ERI3 FERRY3 CFAP418 PLPP5 CNBD2 HTRA1 CCDC194 OTUB2 TRABD2A PCDHB14 APBA1 DACT2 CCL25 TMEM233 TMC2 IGFBP3 C22orf42 LGSN BEST2 ACTR1A PSMA6 PODNL1 NT5E TIE1
NR4A2 KCNE5 DGKQ TRIM72 LOXL4 FAM3A GALR3 KCNH5 PLIN1 SLITRK3 IFI16 ASB2 IQUB FBXO43 CFAP276 MOB3C UBE2QL1 LSMEM2 RNF207 ARSL GPRC6A NFIX PCDHAC1 ELAPOR1 TEKT5
FAM209A SPATA45 MRAP NUTM1 PCDHGA5 ANKFN1 C20orf204 IL11 CYP2F1 VOPP1 PDE12 NT5C3B LTBP1 STX18 ABCB6 RNF208 DDT DCAF1 ZNF391 CDC14A NABP1 PDE4C LYAR DPPA5 RFX5
MREG MOSPD1 APH1A MSRB2 BCR SLC39A14 RAMP2 TRIB3 HMGB2 SSB FASN FAM156A CFAP43 DOC2B NUSAP1 CEP250 MYL6B PPP2R5B APC2 PAK1 MSRB3 HYDIN FANK1 FBLIM1 SMN2
CHCHD10 MRPL46 FBN2 CALM2 LRFN4 CDKL3 ZNF627 RCN3 ENPP4 NPIPB12 SLC17A7 H3C6 IL1RAPL1 TRIML2 RABEP2 ANKRD35 TMEM198 ZBTB3 GTPBP8 WLS KCNJ3 OXSM PEX11G UBAP1L PLEKHO1
EGLN2 COL23A1 SRRD GTF2F1 FXN CDR2L COA6 ZNF157 NBPF19 RLF PIK3C3 PHB1 FAR1 ARTN PAK4 CNOT6 PIPOX ENO1 NID2 SRSF3 AXIN2 PDCD2 S100PBP CCDC157 RHOT2
COQ7 HNMT ATP1B1 MAP1S ADAMTSL3 STARD7 CD151 INTS4 FAM24B TXNDC5 MTMR4 AHNAK TAP2 ATF7IP
